Organism: Homo sapiens
Source: Enrichr library LINCS L1000 Chem Pert
Set type: genes differentially expressed after treatment with a drug or compound
Resource: https://clue.io/

Up-regulated or higher (24):
AKAP12, ASS1, BEX3, BTBD3, C1QA, CYBA, DDX3Y, FOSB, GATA6, H3-3B, HOXC6, IDO1, IGFBP6, KMO, LGALS3BP, MUC16, NQO1, PBX1, PHLDA2, RARRES1, RHOBTB3, STK10, UGT2B28, WARS1

Down-regulated or lower (55):
- ABAT (4-aminobutyrate aminotransferase)
- ABCC5 (ATP binding cassette subfamily C member 5)
- ACKR3 (atypical chemokine receptor 3)
- ANOS1 (anosmin 1)
- AREG (amphiregulin)
- BGN (biglycan)
- CCNF (cyclin F)
- CCP110 (centriolar coiled-coil protein 110)
- CD9 (CD9 molecule)
- CHI3L2 (chitinase 3 like 2)
- CHST2 (carbohydrate sulfotransferase 2)
- COL5A2 (collagen type V alpha 2 chain)
- CXCL14 (C-X-C motif chemokine ligand 14)
- CXCR4 (C-X-C motif chemokine receptor 4)
- CYP1B1 (cytochrome P450 family 1 subfamily B member 1)
- ECM1 (extracellular matrix protein 1)
- ETS1 (ETS proto-oncogene 1, transcription factor)
- FABP4 (fatty acid binding protein 4)
- FN1 (fibronectin 1)
- GABBR2 (gamma-aminobutyric acid type B receptor subunit 2)
- GALNT1 (polypeptide N-acetylgalactosaminyltransferase 1)
- GPX7 (glutathione peroxidase 7)
- HOPX (HOP homeobox)
- ICAM2 (intercellular adhesion molecule 2)
- IGFBP3 (insulin like growth factor binding protein 3)
- LMO3 (LIM domain only 3)
- MDFIC (MyoD family inhibitor domain containing)
- MSMO1 (methylsterol monooxygenase 1)
- MYH10 (myosin heavy chain 10)
- NEAT1 (nuclear paraspeckle assembly transcript 1)
- NKX2-1 (NK2 homeobox 1)
- NPY (neuropeptide Y)
- PCDH9 (protocadherin 9)
- PCP4 (Purkinje cell protein 4)
- PDE4B (phosphodiesterase 4B)
- PLBD1 (phospholipase B domain containing 1)
- PNMA2 (PNMA family member 2)
- PPP3CA (protein phosphatase 3 catalytic subunit alpha)
- PRKD3 (protein kinase D3)
- RECQL (RecQ like helicase)
- RUBCNL (rubicon like autophagy enhancer)
- S100A12 (S100 calcium binding protein A12)
- S100A9 (S100 calcium binding protein A9)
- SDC2 (syndecan 2)
- SNAP25 (synaptosome associated protein 25)
- SPARC (secreted protein acidic and cysteine rich)
- SPOCK1 (SPARC (osteonectin), cwcv and kazal like domains proteoglycan 1)
- SPP1 (secreted phosphoprotein 1)
- ST3GAL5 (ST3 beta-galactoside alpha-2,3-sialyltransferase 5)
- VCAN (versican)
- VIM (vimentin)
- WIF1 (Wnt inhibitory factor 1)
- XIST (X inactive specific transcript)
- ZNF281 (zinc finger protein 281)
- ZNF423 (zinc finger protein 423)

Gene set: LJP006 PC3 24H-nintedanib-1.11
